Organism: Homo sapiens
Source: CM4AI KOLF21J CRISPRi Gene Perturbation Atlas, Harmonizome

Up-regulated genes (209):
MS4A13 CRYGA XDH NT5C1B PLCZ1 SEPHS1 ATG5 SLC6A18 SMTNL1 HMX3 SACK1A WHAMM OR56B2 AVP GATA3 TNNI1 AVPR1A GOLGA8M S100G NBPF3 SLC38A3 C5orf46 PLCXD3 CARM1 LY6G6D
NOXA1 TLR8 SNRPA ABCA13 GOLGA7B ARHGAP29 HSD17B13 F11 DIRAS3 WDR93 KCNC2 HAMP MAGED4 IFITM1 FOXD1 H4C15 SAG TNFRSF12A SPRR2A PNLIP S100A14 HEY2 TNFRSF17 OCSTAMP DCSTAMP
FGF16 AOC2 AMZ1 PRM1 RBP7 KLK7 GDF7 NFAT5 COX6A1 GRAP SERPINA11 RHOXF2 CFAP45 TSLIG3A TAS2R50 SP9 FAM110D TSPAN19 TUB DHX30 ZBTB16 TRIM77 HUS1B ZYG11A ERP27
PODNL1 PVALEF RHAG CDHR2 ITGAX SLC46A2 ABCG5 ITCH PHF24 CEACAM21 HPSE2 STEAP1B GUCY2F EPHB3 STPG3 BTBD19 A3GALT2 RHBDL1 KL SPRR2F SLC38A8 ACSL5 AKR7L SLC6A17 NAPSA
TAB2 TBX3 OSR1 TBC1D10C FIRRM SLC17A8 MEIS1 IFT70A PRSS33 TMEM132D LDAF1 ASB17 TTC36 ASIC3 NKAIN2 RD3 GJD2 SLFN12 OR52P1 MSX1 NPIPA3 FAM9B ESPNL TIE1 SIRPB1
MFAP5 NSD3 NLRP14 KIF12 MUSK SLC6A1 CHDH APOA1 OR10A4 ADAMTS10 PHETA1 PCDHGB2 BSX C8orf90 ITIH2 HLA-DRB5 SCRT1 DTHD1 CERKL NPIPB8 PCDHGB4 PASD1 IGLL1 TEX13C CLEC2A
IRF8 ADIPOR2 MYO1G USP26 EPHA5 PGA4 FGF4 THRSP SPDYE8 TYR ASB9 DLK2 MCTP2 SLITRK2 EDARADD RPL3L CLEC17A SHROOM4 NXPE2 SPDEF TLE6 HOXC13 GCNT3 OR7A10 DMTN
GIPC3 PRSS2 MGAM2 PLET1 ODF4 CIROP LRRC74A FAM131C C17orf78 C19orf12 ADGRL1 DNAJC5B AMIGO3 ARMCX5-GPRASP2 KLK6 DUOXA1 SCN11A CORO6 IL12RB1 RIMOC1 LPAR5 EPCIP ROBO4 GPR21 FRMPD4
CAPZA1 GPR160 OGFRL1 PPP1R27 C8G ENTPD8 CSF2RB PROX2 ASTL

Silenced gene: INPP5E
